LJP007 A549 24H-idelalisib-1.11
Homo sapiens, Enrichr library LINCS L1000 Chem Pert

Set type: genes differentially expressed after treatment with a drug or compound
Resource: https://clue.io/

Up-regulated or higher (7):
TIMP3 EML3 PRUNE1 NNT CHI3L1 NR3C1 SERPINF1

Down-regulated or lower (6):
SPARC, CD24, FBXO21, IFI27, PLCB4, DKK3
